Probes qrt primer pcr, PMC4374785 (Table1)
Homo sapiens, Enrichr library Table Mining of CRISPR Studies

Study: PMC4374785
Set type: hits from tables of published CRISPR screens

Genes (10):
PCSK9, HMGCR, LDLR, APOC3, GAPDH, TRIB1, FASN, MTTP, B2M, HMGCS1
